Organism: Homo sapiens
Source: Harmonizome dataset Carcinogenome Chemical Perturbation Carcinogenicity Signatures
Set type: small molecule perturbation
Association: gene-small molecule perturbation associations by differential expression of gene following small molecule perturbation
Measurement: gene expression by L1000 assay

Increased expression (16):
- SPAG4 (sperm associated antigen 4)
- STK10 (serine/threonine kinase 10)
- MOK (MOK protein kinase)
- HSD17B11 (hydroxysteroid 17-beta dehydrogenase 11)
- APOE (apolipoprotein E)
- AGR2 (anterior gradient 2, protein disulphide isomerase family member)
- MMP1 (matrix metallopeptidase 1)
- TBC1D31 (TBC1 domain family member 31)
- GNA15 (G protein subunit alpha 15)
- CENPE (centromere protein E)
- PPP2R5E (protein phosphatase 2 regulatory subunit B'epsilon)
- NFKBIE (NFKB inhibitor epsilon)
- CHAC1 (ChaC glutathione specific gamma-glutamylcyclotransferase 1)
- GSTZ1 (glutathione S-transferase zeta 1)
- SRD5A3 (steroid 5 alpha-reductase 3)
- APOC1 (apolipoprotein C1)

Decreased expression (12):
CD320 ACOT9 HMG20B HACD3 HSPA1A ACAA1 CREB1 PRDX4 DUSP14 APOO PCCB VAT1

Gene list: CRCGN015_MCF10A.TP53.M_24H:N18
1,2-epoxybutane 10.81 um perturbation at 24 h in MCF10A.TP53.M (Carcinogenome)
